# Captopril_NCI-H460

Organism: Homo sapiens
Source: Harmonizome dataset Tahoe Therapeutics Tahoe 100M Perturbation Atlas
Set type: drug perturbation
Association: gene-drug perturbation associations by differential expression of gene following drug perturbation
Measurement: gene expression by RNA-seq

Captopril perturbation in NCI-H460 cell line (Tahoe Therapeutics)

Increased expression (100):
- CXCL8 (C-X-C motif chemokine ligand 8)
- ADAMTS6 (ADAM metallopeptidase with thrombospondin type 1 motif 6)
- BZW1 (basic leucine zipper and W2 domains 1)
- PTMA (prothymosin alpha)
- ELL2 (elongation factor for RNA polymerase II 2)
- STC1 (stanniocalcin 1)
- ERRFI1 (ERBB receptor feedback inhibitor 1)
- NPM1 (nucleophosmin 1)
- RASSF8 (Ras association domain family member 8)
- SERPINE2 (serpin family E member 2)
- DCBLD2 (discoidin, CUB and LCCL domain containing 2)
- GBE1 (1,4-alpha-glucan branching enzyme 1)
- HERC4 (HECT and RLD domain containing E3 ubiquitin protein ligase 4)
- NAP1L1 (nucleosome assembly protein 1 like 1)
- FNDC3A (fibronectin type III domain containing 3A)
- VIM (vimentin)
- TFPI (tissue factor pathway inhibitor)
- EFNA5 (ephrin A5)
- ESYT2 (extended synaptotagmin 2)
- DNER (delta/notch like EGF repeat containing)
- BNIP3 (BCL2 interacting protein 3)
- LIMCH1 (LIM and calponin homology domains 1)
- PDGFA (platelet derived growth factor subunit A)
- EPB41L3 (erythrocyte membrane protein band 4.1 like 3)
- WSB1 (WD repeat and SOCS box containing 1)
- PCBP3 (poly(rC) binding protein 3)
- BIRC6 (baculoviral IAP repeat containing 6)
- HSP90B1 (heat shock protein 90 beta family member 1)
- PM20D1 (peptidase M20 domain containing 1)
- SPAG9 (sperm associated antigen 9)
- ITPRID2 (ITPR interacting domain containing 2)
- NPAS2 (neuronal PAS domain protein 2)
- OGA (O-GlcNAcase)
- BMERB1 (bMERB domain containing 1)
- CTSC (cathepsin C)
- NFAT5 (nuclear factor of activated T cells 5)
- TGFBR1 (transforming growth factor beta receptor 1)
- RPL23 (ribosomal protein L23)
- ATP13A3 (ATPase 13A3)
- FLNB (filamin B)
- MXI1 (MAX interactor 1, dimerization protein)
- TBC1D8 (TBC1 domain family member 8)
- SLC44A1 (solute carrier family 44 member 1)
- AKAP12 (A-kinase anchoring protein 12)
- PRRC2C (proline rich coiled-coil 2C)
- HIF1A (hypoxia inducible factor 1 subunit alpha)
- S100A6 (S100 calcium binding protein A6)
- RGS2 (regulator of G protein signaling 2)
- FAM13A (family with sequence similarity 13 member A)
- CEP350 (centrosomal protein 350)
- PDLIM5 (PDZ and LIM domain 5)
- RPS12 (ribosomal protein S12)
- POFUT4 (protein O-fucosyltransferase 4)
- SEMA3A (semaphorin 3A)
- SET (SET nuclear proto-oncogene)
- DST (dystonin)
- MAP7 (microtubule associated protein 7)
- USP34 (ubiquitin specific peptidase 34)
- ARRDC3 (arrestin domain containing 3)
- BNIP3L (BCL2 interacting protein 3 like)
- SH3KBP1 (SH3 domain containing kinase binding protein 1)
- CRIM1 (cysteine rich transmembrane BMP regulator 1)
- NGLY1 (N-glycanase 1)
- NFE2L1 (NFE2 like bZIP transcription factor 1)
- SDK1 (sidekick cell adhesion molecule 1)
- STARD4 (StAR related lipid transfer domain containing 4)
- ARHGAP5 (Rho GTPase activating protein 5)
- KTN1 (kinectin 1)
- NBEAL1 (neurobeachin like 1)
- PYGL (glycogen phosphorylase L)
- HNRNPU (heterogeneous nuclear ribonucleoprotein U)
- TNFAIP3 (TNF alpha induced protein 3)
- RAI1 (retinoic acid induced 1)
- PJA2 (praja ring finger ubiquitin ligase 2)
- CD55 (CD55 molecule (Cromer blood group))
- ITGA2 (integrin subunit alpha 2)
- UBA6 (ubiquitin like modifier activating enzyme 6)
- PITPNC1 (phosphatidylinositol transfer protein cytoplasmic 1)
- RPS7 (ribosomal protein S7)
- PGK1 (phosphoglycerate kinase 1)
- CNOT8 (CCR4-NOT transcription complex subunit 8)
- EPHA4 (EPH receptor A4)
- KMT2C (lysine methyltransferase 2C)
- GPC6 (glypican 6)
- CNOT2 (CCR4-NOT transcription complex subunit 2)
- PGM2L1 (phosphoglucomutase 2 like 1)
- TAF15 (TATA-box binding protein associated factor 15)
- USP9X (ubiquitin specific peptidase 9 X-linked)
- ZMYM2 (zinc finger MYM-type containing 2)
- RAB1A (RAB1A, member RAS oncogene family)
- BTAF1 (B-TFIID TATA-box binding protein associated factor 1)
- SLC16A6 (solute carrier family 16 member 6)
- ZNF292 (zinc finger protein 292)
- PAG1 (phosphoprotein membrane anchor with glycosphingolipid microdomains 1)
- NUCKS1 (nuclear casein kinase and cyclin dependent kinase substrate 1)
- CSNK1A1 (casein kinase 1 alpha 1)
- BDNF (brain derived neurotrophic factor)
- TOP1 (DNA topoisomerase I)
- SLC25A37 (solute carrier family 25 member 37)
- BRWD3 (bromodomain and WD repeat domain containing 3)

Decreased expression (100):
GAPDH, FN1, TXNRD1, CDH11, PDE4D, FTH1, SPOCK1, EEF2, PDE10A, PLCB1, NALF1, SMYD3, SLC7A11, TMSB10, ACTG1, COL5A2, P4HB, ATP5F1B, POTEF, PSD3, LOC112694756, PABPC1, POLR2A, RPLP1, MDM2,
PKM, FTL, ABL2, SLC39A8, EGR1, TBXT, ANTXR1, LAMA5, MAP1B, CDH13, HSP90AA1, PCBP2, AKR1C1, EIF4A1, ANK3, CSRP1, DPP10, NDRG1, UBC, COL8A1, RPS23, DHX9, PRRC2B, EZR, EEF1G,
PRKN, HLA-A, FLNA, PALLD, SLCO4A1, ADGRD1, CTIF, RPS19, CADM2, RTN4, YBX1, GPRC5A, RPLP0, BSG, TUSC3, EIF4G2, HSPA9, RBMS3, IMMP2L, PFN1, RPS14, RPS4X, CXCL1, RPS6, FUS,
HSPA5, CCNL1, KIAA0825, IGF1R, PTPRM, TTC28, RHOA, NOCT, MYC, TUBA1B, DDX56, LSAMP, PHLDA1, VDAC1, RPS11, AHNAK, MEF2D, RPL28, SOD2, SLC38A2, PTPN14, CMSS1, IFRD1, MCL1, EPHA5
